Gene set: CPC006 SNUC4 6H-niguldipine hydrochloride-10.0
Species: Homo sapiens
Database: Enrichr library LINCS L1000 Chem Pert
Set type: genes differentially expressed after treatment with a drug or compound
Resource: https://clue.io/

Up-regulated or higher (138):
- ARIH1 (ariadne RBR E3 ubiquitin protein ligase 1)
- LAMA2 (laminin subunit alpha 2)
- DMWD (DM1 locus, WD repeat containing)
- H2BC8 (H2B clustered histone 8)
- IL22RA1 (interleukin 22 receptor subunit alpha 1)
- HSPG2 (heparan sulfate proteoglycan 2)
- FSTL3 (follistatin like 3)
- ACTG1 (actin gamma 1)
- DKFZP434A062 (uncharacterized LOC26102)
- KLHL9 (kelch like family member 9)
- HLA-DRA (major histocompatibility complex, class II, DR alpha)
- DCP1A (decapping mRNA 1A)
- ALDH1L1 (aldehyde dehydrogenase 1 family member L1)
- NRF1 (nuclear respiratory factor 1)
- NPAT (nuclear protein, coactivator of histone transcription)
- AMDHD2 (amidohydrolase domain containing 2)
- ATP11A (ATPase phospholipid transporting 11A)
- TMEM97 (transmembrane protein 97)
- KLK13 (kallikrein related peptidase 13)
- CCDC106 (coiled-coil domain containing 106)
- OGT (O-linked N-acetylglucosamine (GlcNAc) transferase)
- KIR3DL1 (killer cell immunoglobulin like receptor, three Ig domains and long cytoplasmic tail 1)
- C6orf62 (chromosome 6 open reading frame 62)
- KBTBD2 (kelch repeat and BTB domain containing 2)
- FBXO9 (F-box protein 9)
- ADRA2A (adrenoceptor alpha 2A)
- RAB11FIP2 (RAB11 family interacting protein 2)
- ENPP1 (ectonucleotide pyrophosphatase/phosphodiesterase 1)
- UBE2C (ubiquitin conjugating enzyme E2 C)
- BAP1 (BRCA1 associated deubiquitinase 1)
- MNAT1 (MNAT1 component of CDK activating kinase)
- VAPB (VAMP associated protein B and C)
- ATG9A (autophagy related 9A)
- CCNB1 (cyclin B1)
- ID4 (inhibitor of DNA binding 4)
- UTP14A (UTP14A small subunit processome component)
- HMOX1 (heme oxygenase 1)
- COPS7B (COP9 signalosome subunit 7B)
- CD63 (CD63 molecule)
- EPOR (erythropoietin receptor)
- GPRASP3 (G protein-coupled receptor associated sorting protein family member 3)
- NRG1 (neuregulin 1)
- TMEM161A (transmembrane protein 161A)
- PTN (pleiotrophin)
- CCDC59 (coiled-coil domain containing 59)
- ITGB4 (integrin subunit beta 4)
- TAF1D (TATA-box binding protein associated factor, RNA polymerase I subunit D)
- ADRA2B (adrenoceptor alpha 2B)
- MFNG (MFNG O-fucosylpeptide 3-beta-N-acetylglucosaminyltransferase)
- CPN2 (carboxypeptidase N subunit 2)
- UBQLN2 (ubiquilin 2)
- C1orf35 (chromosome 1 open reading frame 35)
- CMAS (cytidine monophosphate N-acetylneuraminic acid synthetase)
- CCL25 (C-C motif chemokine ligand 25)
- URI1 (URI1 prefoldin like chaperone)
- CDC14B (cell division cycle 14B)
- CENPS (centromere protein S)
- PNMA2 (PNMA family member 2)
- TM4SF1 (transmembrane 4 L six family member 1)
- TBC1D9 (TBC1 domain family member 9)
- KCNK5 (potassium two pore domain channel subfamily K member 5)
- GUF1 (GTP binding elongation factor GUF1)
- CYP51A1 (cytochrome P450 family 51 subfamily A member 1)
- GPR107 (G protein-coupled receptor 107)
- LETM1 (leucine zipper and EF-hand containing transmembrane protein 1)
- APBA1 (amyloid beta precursor protein binding family A member 1)
- HEMK1 (HemK methyltransferase 1, mitochondrial release factors N(5)-glutamine)
- CILP (cartilage intermediate layer protein)
- NUP214 (nucleoporin 214)
- NPAS2 (neuronal PAS domain protein 2)
- OR2B2 (olfactory receptor family 2 subfamily B member 2)
- IL13RA1 (interleukin 13 receptor subunit alpha 1)
- NPHP4 (nephrocystin 4)
- C11orf71 (chromosome 11 open reading frame 71)
- TAOK2 (TAO kinase 2)
- AAK1 (AP2 associated kinase 1)
- TAF6 (TATA-box binding protein associated factor 6)
- KDM4B (lysine demethylase 4B)
- IMPDH1 (inosine monophosphate dehydrogenase 1)
- FUBP1 (far upstream element binding protein 1)
- INSL3 (insulin like 3)
- MYCBP2 (MYC binding protein 2)
- ALPK1 (alpha kinase 1)
- PKP3 (plakophilin 3)
- ASAP2 (ArfGAP with SH3 domain, ankyrin repeat and PH domain 2)
- CCNE2 (cyclin E2)
- BMP3 (bone morphogenetic protein 3)
- AKAP13 (A-kinase anchoring protein 13)
- ASRGL1 (asparaginase and isoaspartyl peptidase 1)
- CTNS (cystinosin, lysosomal cystine transporter)
- PUF60 (poly(U) binding splicing factor 60)
- ZNF821 (zinc finger protein 821)
- TCP10L3 (t-complex 10 like 3 (pseudogene))
- ZNF768 (zinc finger protein 768)
- XPNPEP2 (X-prolyl aminopeptidase 2)
- ABR (ABR activator of RhoGEF and GTPase)
- GSTZ1 (glutathione S-transferase zeta 1)
- KIF5C (kinesin family member 5C)
- BNIP3 (BCL2 interacting protein 3)
- TMEM230 (transmembrane protein 230)
- CREB3L1 (cAMP responsive element binding protein 3 like 1)
- NPTN (neuroplastin)
- LSM14A (LSM14A mRNA processing body assembly factor)
- CXCR5 (C-X-C motif chemokine receptor 5)
- KIF15 (kinesin family member 15)
- ABCA6 (ATP binding cassette subfamily A member 6)
- SLC27A3 (solute carrier family 27 member 3)
- DDX31 (DEAD-box helicase 31)
- APMAP (adipocyte plasma membrane associated protein)
- COPS8 (COP9 signalosome subunit 8)
- CARMIL1 (capping protein regulator and myosin 1 linker 1)
- ADH5 (alcohol dehydrogenase 5 (class III), chi polypeptide)
- DLEC1 (DLEC1 cilia and flagella associated protein)
- NALF2 (NALCN channel auxiliary factor 2)
- ABCA5 (ATP binding cassette subfamily A member 5)
- NOTCH1 (notch receptor 1)
- ID3 (inhibitor of DNA binding 3)
- NR3C1 (nuclear receptor subfamily 3 group C member 1)
- ITGB3BP (integrin subunit beta 3 binding protein)
- CALM1 (calmodulin 1)
- ASB4 (ankyrin repeat and SOCS box containing 4)
- SNU13 (small nuclear ribonucleoprotein 13)
- CCHCR1 (coiled-coil alpha-helical rod protein 1)
- ADARB1 (adenosine deaminase RNA specific B1)
- BTD (biotinidase)
- BMP10 (bone morphogenetic protein 10)
- HOXB8 (homeobox B8)
- EIF1AX (eukaryotic translation initiation factor 1A X-linked)
- PHKB (phosphorylase kinase regulatory subunit beta)
- AQP1 (aquaporin 1 (Colton blood group))
- CYLD (CYLD lysine 63 deubiquitinase)
- HDC (histidine decarboxylase)
- LINC00472 (long independently transcribed non-coding RNA 472)
- CCDC40 (coiled-coil domain 40 molecular ruler complex subunit)
- COL4A3 (collagen type IV alpha 3 chain)
- FBXL12 (F-box and leucine rich repeat protein 12)
- TRIM13 (tripartite motif containing 13)
- HTR5A (5-hydroxytryptamine receptor 5A)

Down-regulated or lower (81):
ABHD2, ACTL7A, ADO, ADSS2, AGRN, AGXT, AKR1C1, ALDH9A1, ALDOA, ARAP2, ARHGAP35, ARL3, ARL6IP4, ART3, ASGR1, ATF7IP, ATG12, ATP2A3, ATP6V0E1, ATXN7L1, AURKA, BABAM2, BCL2, BMP8A, BRWD1,
CAPNS1, CAPRIN1, CCP110, CD36, CDC5L, CDK10, CENPM, CEP135, CHD3, CLCA2, CLEC1B, CNOT4, COPB2, CRB1, CTSD, CYP1A1, CYP2A7, DHRS2, DIP2A, DMPK, DNAJC4, DPYSL4, DSP, DTNB, ECEL1,
EFCAB14, ELK4, EPRS1, EPS8, FBXW4P1, FKBP4, GATA3, GNA14, GNAQ, GPAA1, GYG2, HEXIM1, HOXD10, HSD17B2, IFT122, LHFPL6, NPBWR2, NR2C2, NR2E1, PLSCR1, PRY, PXN, RC3H2, RECK, RETREG2,
RFX5, SCP2, SPATA6, TNFRSF4, UBE2L6, UTP25
